Gene set: GSE193258,GSE193259 5 V 8 OSIMERTINIB HUMAN
Species: Homo sapiens
Database: Enrichr library RummaGEO DrugPerturbations 2025
Study: GSE193258, GSE193259
Set type: genes differentially expressed after treatment with a drug or compound
Resource: https://rummageo.com/

Up-regulated or higher (240):
ABRAXAS1 ACSM3 ACTR10 ACVR1 ADGRD1 AGXT AHNAK2 AKR1E2 ANK1 ANXA1 AOAH AP5M1 APOL1 ARHGAP24 ARHGAP4 ARL4D ARSA AS3MT ATG2B ATOSB ATP6AP2 ATP6V1E1 B2M BASP1 BCLAF3
BCOR BICC1 BRSK2 BTN3A2 C19orf81 C1D CA12 CACNA1B CAV1 CCN3 CCZ1B CDC25B CFAP251 CGB3 CGNL1 CLEC11A CLTCL1 COL27A1 COL5A1 CREB3L1 CT45A1 CT45A5 CTHRC1 CTNNA1 CTSA
CYB5B DAPK2 DEFB1 DIP2C DIRAS1 DISP3 DLL1 DMXL2 DNAJB5 DYNLT3 ECHDC3 EDIL3 EFCAB8 EFEMP1 EHD2 EN2 F2R FBLN7 FIGN FOXL2 GAL3ST3 GALT GBP1 GGT7 GJB7
GLI3 GMCL2 GOLGA8T GRIPAP1 GSN GSTA2 GSTO2 H2BC9 HEATR5A HEG1 HHIPL2 HIPK2 HLA-F HMOX1 HORMAD1 HOXD3 HTR3A IL1RAP IL7R INTS6L IRX5 ITGA5 KCND1 KCTD14 KDM6A
KIDINS220 KIF20B KIF27 KITLG KLF13 KLHL4 LDHD LMNB2 LOX LRRC3 LRRC36 LYNX1-SLURP2 LYST LZTR1 MAP10 MAP3K6 MED14 MFAP2 MID1IP1 MIER1 MINDY1 MMP28 MOB3A MSI2 MSX2
MVP MXRA7 MYH10 MZF1 NBEAL1 NCSTN NLRC5 NPC1 NPHS1 OGA OLFM1 OSTM1 PALM PAPLN PCDHA12 PCDHA13 PCDHA3 PCDHA4 PCDHGA2 PCDHGA3 PCDHGA6 PCDHGA8 PCDHGB4 PCLO PCSK1N
PDE2A PDE7B PEG3 PGM2L1 PHETA2 PHYKPL PI4KA PLOD2 PLPP6 POLI PRAF2 PRICKLE2 PRKAB2 PRMT2 PROS1 PRR33 PSMB8 PSMB9 PTPRN2 RAB40B RAB9B RASSF9 RNF175 S100A3 SAT2
SCN1B SEL1L SELENBP1 SEMA3A SENP7 SFXN3 SHOC1 SLC13A3 SLC6A16 SLC7A10 SLFN5 SLX4IP SMIM10 SMIM10L2B SMPX SMTNL2 SNTA1 SOS2 SPARC SPECC1 SSBP2 STARD5 STC1 STING1 STK32A
STON2 STX2 TAPBP TBC1D25 TENM3 TFDP2 TFPI THBS2 THBS3 TLX1 TMEM106B TMEM255B TNRC6C TNS2 TOGARAM1 TP53INP2 TPCN1 TPST2 TRIM4 TSKS TTLL2 TTYH2 TXNIP UBA7 UBE2M
VASH1 VPS35L WDR11 WDR13 ZFP90 ZFYVE1 ZFYVE26 ZNF135 ZNF324B ZNF454 ZNF528 ZNF557 ZNF608 ZNF70 ZNF793

Down-regulated or lower (724):
AAGAB AAMP ABCC2 ABHD2 ABTB3 ACBD6 ACTL6A ADAM10 ADAM22 ADCY6 ADCY8 ADGRA3 ADGRL2 ADGRL3 ADORA1 AFG3L2 AGO2 AHCYL1 AIFM2 AKIRIN1 AKT1S1 AKT2 ALDH16A1 ALDH1A3 ALDH3A2
ALX1 AMIGO1 AMOT ANGPT1 ANKLE2 ANKMY1 ANKRD27 ANO1 ANXA7 ARAP3 ARFGEF3 ARHGAP11A ARHGEF1 ARL17B ARL6IP4 ARPIN-AP3S2 ASAP1 ASB1 ASF1B ASPH ASPNAT ATAD2 ATIC ATN1 ATOX1
ATP1A4 ATP1B1 ATP5MC3 ATP5PB ATXN10 ATXN7L3B AUNIP AUP1 AURKA AURKB BAD BARD1 BARX2 BATF BCAR3 BCL2L12 BEX3 BHLHE41 BIN1 BLM BMAL2 BMP6 BOLA3 BRCA1 BRCA2
C12orf57 C1orf174 C2CD2L C6orf15 CACNA2D1 CAPN10 CBR3 CBX2 CBX3 CCNA2 CCNB1 CCNB2 CCNE1 CCNF CCNI CCNJL CCT6A CCT7 CDC20 CDC42EP4 CDC45 CDC7 CDCA2 CDCA3 CDCA5
CDCA8 CDCP1 CDK1 CDK11A CDKN3 CENPL CENPN CENPU CENPW CHCHD2 CHD4 CHRAC1 CHST14 CHTOP CIP2A CKS1B CKS2 CLASRP CLCC1 CLTB CMAS CMC2 CMSS1 COA1 COPS7A
COPS7B COX6B1 COX7B COX7B2 CPSF1 CRISPLD1 CSAG1 CSAG2 CSDE1 CSF2RA CSNK1E CUL3 CYB561 CYB561D1 CYP11A1 CYRIB DAZAP1 DCAF13 DCAF8L2 DCLRE1B DDX11 DDX20 DDX23 DEK DEPDC1
DHX15 DIPK1B DMD DNAJB11 DNAJB12 DNAJC15 DNAJC9 DOLPP1 DPH5 DPM1 DSCC1 DTYMK DUSP7 DUT DYNC1I2 ECH1 ECT2 EED EEF1D EGFL7 EGFR EHBP1L1 EHD1 EHF EIF4G3
EIF5 EME1 EMG1 EPHB6 ERCC1 ERCC3 ERCC6L ERH ESCO2 ESD ESRRA ESX1 ETV4 EXOSC7 EXOSC8 EXOSC9 EZH2 FAM110C FAM131C FAM168B FAM174B FAM20B FAM43A FANCD2 FANCI
FAR2 FARP1 FARSB FBL FBLN1 FBXL6 FBXO41 FCF1 FFAR4 FHDC1 FLOT1 FOXA1 FOXJ2 FOXM1 FUBP1 FYN FZD7 GABRA3 GALNT15 GALNT17 GALP GAPDH GATA3 GCLM GDE1
GFUS GGCT GJA5 GNAI3 GOLT1A GORASP2 GPAA1 GPR137 GPSM2 GRK6 GSK3A GTPBP1 GTSE1 H2AZ1 H2AZ2 HACD3 HASPIN HAT1 HAUS8 HDAC2 HEBP2 HENMT1 HIPK1 HJURP HMGA1
HMGB2 HMGN1 HNRNPA2B1 HNRNPA3 HNRNPC HNRNPL HNRNPUL1 HNRNPUL2 HOXA3 HOXB7 HOXB8 HOXC13 HS3ST1 HSF1 HSP90AA1 HSPA14 HSPE1 IFT52 IGF2BP1 IL18R1 ILKAP INAFM2 INAVA INCENP ING5
INHBA INHBB INTS11 IPO9 IRAK1 ITGA6 ITGAM ITGBL1 ITPRID2 IVNS1ABP IWS1 KANK1 KCNH5 KCNK1 KCNK5 KIAA0319 KIAA1549L KIF22 KIF2C KIFC1 KLK5 KMT5A KNSTRN KPNA2 KRT18
KSR2 LAMA4 LAMB1 LAMTOR5 LARP4B LBR LDAH LDHB LEF1 LIME1 LIN9 LMNB1 LOXL1 LOXL3 LPCAT3 LRIG1 LRRC8B LSM14A LSM3 LSM4 LSM6 LTBP3 LTBR M1AP MACROD2
MACROH2A1 MAGEA12 MAGEA2 MAGEA2B MAGEA3 MAGEA4 MAGEA6 MAGEB16 MAGEF1 MAGOHB MAN1A2 MANSC1 MAP3K5 MAPK13 MARCHF4 MARK4 MCM10 MCM3 MCM5 MCM7 MCM9 MDH1 MED21 MED28 MGST2
MIF4GD MLF2 MMS22L MOGS MPRIP MROH6 MRPL13 MRPL14 MRPL44 MRPL51 MRPS15 MRPS17 MRPS5 MSL3B MTERF3 MTFR2 MTMR1 MTX2 MUTYH MYCBP2 MYEOV MYL12B NAA20 NADK NALCN
NAPRT NASP NCAPD2 NCAPG NCAPG2 NCAPH NDC1 NDC80 NDUFA10 NDUFAB1 NDUFC2 NDUFV2 NECAP1 NEFH NGRN NIPAL4 NIPSNAP2 NIT2 NKX2-5 NLGN1 NOVA2 NPAS2 NPDC1 NR0B1 NRARP
NSD2 NT5DC1 NT5DC2 NUAK1 NUDT15 NUP107 NUP205 NUP210 NUP35 NUP37 NUP62 NUP85 NUSAP1 OBI1 OIP5 OLA1 OPA3 ORC6 PABPC4L PACSIN1 PACSIN3 PAF1 PALD1 PARL PASD1
PAX6 PBK PCNA PCNX3 PCSK6 PDGFD PEX5 PFN2 PGBD1 PGP PGRMC1 PHB2 PHF20L1 PHF5A PHGDH PHTF1 PIH1D1 PIR PITRM1 PKIA PKMYT1 PLAAT3 PLAGL1 PLBD1 PLCL2
PLCXD1 PLCXD2 PLGRKT PLK4 PNPT1 POLD2 POLD3 POLE POLK POLR3B POMP POMT2 POPDC3 PPCDC PPIA PPIH PPP1CC PPP1R16A PPP1R7 PPP2R2C PPP4R3C PPP5C PPT1 PRC1 PRKAA2
PRKCQ PRMT1 PRR11 PRXL2A PSIP1 PSMA4 PSMA5 PSMA7 PSMB2 PSMB7 PSMC2 PSMC4 PSMD1 PSMD11 PSMD13 PSMD2 PSRC1 PTDSS1 PTGFRN PTGR3 PTPN2 PTPN20 PTTG1 PUF60 PUM3
PXDN PXYLP1 PYCR3 RAD51AP1 RAD54B RAD54L RAN RANBP1 RBM10 RBM15 RECQL4 RER1 RFC3 RFC4 RFC5 RHNO1 RHPN1 RIMKLA RIPK4 RMND5B RNASEH2B RNF217 RNPS1 RPL13A RPL22L1
RPL35A RPL5 RPL6 RPL8 RPS11 RPS12 RPS16 RPS19 RPS24 RPS8 RRM2 RSL24D1 RTKN SAAL1 SACK1D SACK1H SAMD1 SAMD4B SATB1 SCD5 SDR42E1 SEC11A SEC61G SEMA4D SEMG1
SENP2 SEPTIN2 SETD1A SF1 SFRP1 SFSWAP SGO1 SH3RF3 SHARPIN SIM2 SIX2 SKA3 SLBP SLC1A1 SLC1A3 SLC1A6 SLC25A12 SLC25A15 SLC25A3 SLC25A5 SLC33A2 SLC45A3 SLC45A4 SLC52A2 SLC9A8
SLCO1B3 SLIRP SMAD3 SMARCE1 SMG9 SMIM22 SMOX SMYD2 SND1 SNRNP200 SNRNP70 SNRPA1 SNRPD2 SNRPD3 SNRPE SNRPF SNRPG SOX15 SPNS2 SPTSSB SRFBP1 SRSF2 SRSF3 SSU72 ST3GAL1
ST3GAL6 STARD7 STIL STK24 STK25 STK26 STK39 STRA6 STRIP1 STRN4 SUCLA2 SULF2 SULT4A1 SUPT5H SVEP1 SYMPK TALDO1 TANK TBCA TCF7L2 TCHP TCOF1 TDRD15 TEDC1 TET3
TFDP1 TFG TGM2 THAP12 THBD THEM6 TICRR TIGAR TIGD5 TIMCC TIRAP TLL1 TM7SF3 TMEM132A TMEM41A TMLHE TMPO TMPRSS2 TNFRSF21 TNK2 TOE1 TOMM5 TONSL TOR3A TOX4
TPD52L1 TPI1 TRA2A TRAF7 TRAIP TRAPPC3 TRIM11 TRMU TSHZ1 TSPAN14 TSPAN17 TSPAN2 TSPYL5 TTF2 TTLL4 TUBB4B TUBGCP3 TULP3 TWF2 TYMS U2AF1 UBE2F UBE2I UBE2T UBE2V1
UBE3C UCHL1 UGGT1 UGT1A10 UGT1A4 UQCRFS1 UQCRH USP13 USP40 USP5 UTS2 VANGL1 VASP VCX VCX3A VCX3B VEGFC VGLL1 VOPP1 WBP11 WDR17 WDR53 WDR54 WNK2 WRAP73
XK XRCC2 XRCC3 XRCC5 XRCC6 YBX3 ZBED4 ZBTB12 ZDHHC23 ZDHHC3 ZDHHC5 ZNF22 ZNF34 ZNF384 ZNF473 ZNF503 ZNF526 ZNF574 ZNF592 ZNF623 ZNF7 ZNF721 ZNF853 ZWINT
